# BRD-K63550407_Erythromycin_MCF7_24.0_h_10.0_um

Organism: Homo sapiens
Source: Harmonizome dataset LINCS L1000 CMAP Signatures of Differentially Expressed Genes for Small Molecules
Set type: small molecule perturbation
Association: gene-small molecule associations by differential expression of gene following small molecule perturbation
Measurement: gene expression by L1000 assay

Increased expression (43):
- PON3 (paraoxonase 3)
- VEGFA (vascular endothelial growth factor A)
- APP (amyloid beta precursor protein)
- KLK5 (kallikrein related peptidase 5)
- 1060P11.3
- F13A1 (coagulation factor XIII A chain)
- ANPEP (alanyl aminopeptidase, membrane)
- FN1 (fibronectin 1)
- ENPEP (glutamyl aminopeptidase)
- TUBB2A (tubulin beta 2A class IIa)
- RNASE1 (ribonuclease A family member 1, pancreatic)
- PLAU (plasminogen activator, urokinase)
- TDO2 (tryptophan 2,3-dioxygenase)
- TRIB2 (tribbles pseudokinase 2)
- NT5E (5'-nucleotidase ecto)
- COL6A2 (collagen type VI alpha 2 chain)
- SRGN (serglycin)
- DEPP1 (DEPP autophagy regulator 1)
- MAOA (monoamine oxidase A)
- SCGB1D2 (secretoglobin family 1D member 2)
- CALR (calreticulin)
- GAS6 (growth arrest specific 6)
- CTNND1 (catenin delta 1)
- SOX9 (SRY-box transcription factor 9)
- BBOX1 (gamma-butyrobetaine hydroxylase 1)
- DENND1B (DENN domain containing 1B)
- LGALS1 (galectin 1)
- FCGBP (Fc gamma binding protein)
- SFRP1 (secreted frizzled related protein 1)
- GAL (galanin and GMAP prepropeptide)
- TXNIP (thioredoxin interacting protein)
- WNT5A (Wnt family member 5A)
- IGHM (immunoglobulin heavy constant mu)
- CASP1 (caspase 1)
- DLK1 (delta like non-canonical Notch ligand 1)
- RNF128 (ring finger protein 128)
- PRUNE2 (prune homolog 2 with BCH domain)
- SPON2 (spondin 2)
- MICAL2 (microtubule associated monooxygenase, calponin and LIM domain containing 2)
- S100A8 (S100 calcium binding protein A8)
- RAMP1 (receptor activity modifying protein 1)
- MKNK1 (MAPK interacting serine/threonine kinase 1)
- CHI3L1 (chitinase 3 like 1)

Decreased expression (110):
- G0S2 (G0/G1 switch 2)
- RPS27L (ribosomal protein S27 like)
- TMEM165 (transmembrane protein 165)
- AGR2 (anterior gradient 2, protein disulphide isomerase family member)
- EBP (EBP cholestenol delta-isomerase)
- NUP62 (nucleoporin 62)
- KDM5D (lysine demethylase 5D)
- ATP6V0E1 (ATPase H+ transporting V0 subunit e1)
- KIF2C (kinesin family member 2C)
- DLD (dihydrolipoamide dehydrogenase)
- TSNAX (translin associated factor X)
- GRWD1 (glutamate rich WD repeat containing 1)
- ENOPH1 (enolase-phosphatase 1)
- CYP1B1 (cytochrome P450 family 1 subfamily B member 1)
- METTL5 (methyltransferase 5, N6-adenosine)
- C6orf62 (chromosome 6 open reading frame 62)
- ERBB3 (erb-b2 receptor tyrosine kinase 3)
- CHPT1 (choline phosphotransferase 1)
- PRPF4 (pre-mRNA splicing tri-snRNP complex factor PRPF4)
- EBAG9 (estrogen receptor binding site associated antigen 9)
- NPC1 (NPC intracellular cholesterol transporter 1)
- TSPAN13 (tetraspanin 13)
- ARPP19 (cAMP regulated phosphoprotein 19)
- SLC16A7 (solute carrier family 16 member 7)
- MPZL1 (myelin protein zero like 1)
- PUS7 (pseudouridine synthase 7)
- CDK4 (cyclin dependent kinase 4)
- TBC1D9 (TBC1 domain family member 9)
- HSPB8 (heat shock protein family B (small) member 8)
- SMS (spermine synthase)
- SLC7A1 (solute carrier family 7 member 1)
- SIK1 (salt inducible kinase 1)
- TOB1 (transducer of ERBB2, 1)
- TOP2A (DNA topoisomerase II alpha)
- CYTL1 (cytokine like 1)
- HACD2 (3-hydroxyacyl-CoA dehydratase 2)
- TNFRSF10B (TNF receptor superfamily member 10b)
- HLTF (helicase like transcription factor)
- MET (MET proto-oncogene, receptor tyrosine kinase)
- GGH (gamma-glutamyl hydrolase)
- COL4A3 (collagen type IV alpha 3 chain)
- DEFB1 (defensin beta 1)
- TNNC1 (troponin C1, slow skeletal and cardiac type)
- BST2 (bone marrow stromal cell antigen 2)
- SPOCK1 (SPARC (osteonectin), cwcv and kazal like domains proteoglycan 1)
- RCN2 (reticulocalbin 2)
- ATP13A3 (ATPase 13A3)
- NRCAM (neuronal cell adhesion molecule)
- MOAP1 (modulator of apoptosis 1)
- EBNA1BP2 (EBNA1 binding protein 2)
- NUP98 (nucleoporin 98 and 96 precursor)
- CRYAB (crystallin alpha B)
- CEACAM5 (CEA cell adhesion molecule 5)
- EED (embryonic ectoderm development)
- APPBP2 (amyloid beta precursor protein binding protein 2)
- HNRNPA0 (heterogeneous nuclear ribonucleoprotein A0)
- PTP4A1 (protein tyrosine phosphatase 4A1)
- UBQLN2 (ubiquilin 2)
- G3BP2 (G3BP stress granule assembly factor 2)
- SLC39A4 (solute carrier family 39 member 4)
- KYNU (kynureninase)
- PAICS (phosphoribosylaminoimidazole carboxylase and phosphoribosylaminoimidazolesuccinocarboxamide synthase)
- DLC1 (DLC1 Rho GTPase activating protein)
- NKX3-1 (NK3 homeobox 1)
- SLC26A2 (solute carrier family 26 member 2)
- ACKR3 (atypical chemokine receptor 3)
- USP1 (ubiquitin specific peptidase 1)
- MAPK1IP1L (mitogen-activated protein kinase 1 interacting protein 1 like)
- CLIC5 (CLIC family member 5)
- TBC1D16 (TBC1 domain family member 16)
- PCNA (proliferating cell nuclear antigen)
- RAB40B (RAB40B, member RAS oncogene family)
- STOM (stomatin)
- NNT (nicotinamide nucleotide transhydrogenase)
- PEG10 (paternally expressed 10)
- SF1 (splicing factor 1)
- G3BP1 (G3BP stress granule assembly factor 1)
- RRP1B (ribosomal RNA processing 1B)
- TM4SF1 (transmembrane 4 L six family member 1)
- SLC25A46 (solute carrier family 25 member 46)
- ZMYM2 (zinc finger MYM-type containing 2)
- GPX3 (glutathione peroxidase 3)
- LYPLA1 (lysophospholipase 1)
- TCIM (transcriptional and immune response regulator)
- HIGD1A (HIG1 hypoxia inducible domain family member 1A)
- MTHFD2 (methylenetetrahydrofolate dehydrogenase (NADP+ dependent) 2, methenyltetrahydrofolate cyclohydrolase)
- UCP2 (uncoupling protein 2)
- RHOBTB3 (Rho related BTB domain containing 3)
- SORBS1 (sorbin and SH3 domain containing 1)
- TYMS (thymidylate synthetase)
- DNAJB1 (DnaJ heat shock protein family (Hsp40) member B1)
- AQP3 (aquaporin 3 (Gill blood group))
- TSPYL1 (TSPY like 1)
- TRAK2 (trafficking kinesin protein 2)
- DMAC2L (distal membrane arm assembly component 2 like)
- PSMG1 (proteasome assembly chaperone 1)
- RDH11 (retinol dehydrogenase 11)
- PCYOX1 (prenylcysteine oxidase 1)
- HNRNPH1 (heterogeneous nuclear ribonucleoprotein H1)
- ATP6V0B (ATPase H+ transporting V0 subunit b)
- PTP4A2 (protein tyrosine phosphatase 4A2)
- SYBU (syntabulin)
- SLC25A4 (solute carrier family 25 member 4)
- DDX3Y (DEAD-box helicase 3 Y-linked)
- SLC7A11 (solute carrier family 7 member 11)
- LGALS3BP (galectin 3 binding protein)
- NEDD9 (neural precursor cell expressed, developmentally down-regulated 9)
- EIF1AY (eukaryotic translation initiation factor 1A Y-linked)
- CXCL1 (C-X-C motif chemokine ligand 1)
- ZBTB35 (zinc finger and BTB domain containing 35)
